# Mbf1 Suppressor Deletion In Htt103Q Yeasts Vs Control Htt25Q Strain GSE18644

Organism: Mus musculus
Source: Enrichr library HDSigDB Mouse 2021
Set type: gene signatures collected for Huntington's disease research
Resource: https://www.hdinhd.org/

Genes (1248):
Gsr, Rpl21, Atp6v1g3, Rfk, Cdipt, Slc36a4, Mlst8, Skp1, Idh2, Ddx10, Gapdhs, Abhd11, Pabpc1l, Eftud2, Gpx8, Vps4b, Pole3, Ppp3cc, Pex7, Tyw2, Eif5a2, Tcp11, Vps72, Tex10, D2hgdh,
Trit1, Depdc5, Rpl12, Npepps, Snx1, Tma7, Polr1d, Prpf4, Tomm20l, Reep5, Gnpnat1, Sucla2, Ampd1, Trappc5, Rictor, Naxe, Vdac1, Gk2, Rps12, Emc3, Xpc, Ube2i, Pask, Dpp10, Polr2b,
Gtpbp3, Cdc7, Pex13, Msh3, Drg1, Prelid1, Nedd8, Tmem87a, Ercc2, Brdt, Med21, Stxbp5l, Uso1, Grtp1, Selenoi, Sec61a2, Fpgs, Ube2n, Cd2bp2, Slc16a5, Rpl6, Nmrk2, Gnai2, Tuba1b, Trmt6,
Lig1, Decr2, Smc1a, Cox15, Cers4, Fars2, Gldc, Mrpl12, Selenoo, Prune1, Slc16a7, Snip1, Lig4, Abce1, Cpsf1, Psmb6, Rplp1rt, Cox6a1, Enpp4, Dpp6, Upf2, Rpap1, Actr3, Tomm20, Dcps,
Cap1, Gpcpd1, Carnmt1, Sgpl1, Naf1, Prkaa2, Ggt7, Kat5, Trmt61a, Nsa2, Chmp5, Dnajc19, Vps29, Dna2, Rev1, Rangap1, Rpl7a, Nfs1, Ypel5, Chmp1b, Glul, Atp10a, Wdr33, Psmd4, Exoc6b,
Tubb1, Ampd3, H2ax, Dhdds, Stam2, Gys1, Rps27a, Hmox2, Lsm5, Cdc37, Taf13, Ctdsp1, Yipf6, Impdh2, Atg2b, Prmt8, H2ac20, Polr2l, Anapc5, Enpp3, Hip1, Arpc4, Chmp4b, Ap3b2, Mios,
Prpf39, Nop56, Gna12, Rpl22l1, Psmc1, H2aj, Cfl1, Farsa, Naaladl2, Rab13, Ppp2ca, Sf3b4, Ino80, Snrpe, Pcsk9, Exoc7, Polr2c, Psmb3, Bola2, Tldc2, Tcp11l2, Tlcd4, Dmxl1, Apip, Dynll1,
Rps6kb2, Hsd17b12, Vapb, Slc16a2, Brd3, Gbf1, Plpp4, Aprt, Hsph1, Nxf1, Heatr5b, Ppp4r3b, Polr1e, Dnaja4, Pak3, Pfkfb2, Yipf1, Cnih4, Ctdsp2, Nmd3, Rps16, Sil1, Slc30a7, Fkbp1b, Rpl10a,
Trmt112, Eif3a, Rplp2-ps1, Med14, Iws1, Cnot2, Dph1, Slc9a9, Sort1, Slc30a10, Morf4l2, Arg1, Sphk2, Arhgdig, Mapk1, Ncald, Bcs1l, Naa16, Copz1, Rbm34, Rab8a, Coq8b, Myg1, Ppp6r3, Cers5,
Enpp1, Mapk3, Stk24, Aanat, Glrx5, Nup98, Noc3l, Pgrmc1, Smarca1, Polg, Yeats4, Hspe1-rs1, Cda, Ddx3y, Ggps1, Exoc2, Gpx4, Dnajc21, Ipo11, Chd1, Rpl27, Pgm2l1, Slc35e1, Fzr1, Nme2,
Rab8b, Dennd11, Ogdh, Anapc11, Rsl1d1, Ptpa, Ak6, Trmt11, Pygm, Enpp2, Slc15a1, Dhx33, Fbll1, Ubl5, Dynll2, Slc16a3, Abcc1, Med31, Utp18, Polr2d, Brd2, Vps28, Lss, Pnpo, Grpel2,
Hspa1l, Tiprl, Mrpl15, Surf6, Timm9, Dad1, Snrpa1, Mrpl32, Usp27x, Psmc4, Exosc9, Bmp2k, Ube2j2, Hspa1b, Slc7a11, Alad, Cap2, Aldh18a1, Atp10d, Scyl1, Bbox1, Eif5a, Cpox, Ntmt1, Atp7a,
Rab5c, Sugt1, Tcea3, Cdc37l1, Uqcrfs1, Dlat, Atp2b4, Fntb, Rpl31, Gsk3b, Lsg1, Vps54, Aadat, Ino80c, Bud31, Cers6, Ipo7, Sae1, Rngtt, Mapre3, Rbbp4, Cept1, Gnl2, Pex3, Abcd2,
Mrm1, Arpc2, Fdft1, Ecpas, Emc1, Elof1, Atp2b2, Stx18, Utp6, Mat2a, Pitrm1, Pdss2, Slc39a13, Pak1, Exoc8, Fnta, Slc25a1, Sec61g, Ddx5, Sec22b, Hacl1, Abhd13, Arhgdia, Vdac2, Pfkfb1,
Abcf2, Map2k5, Tuba8, Chac1, Arpc1b, Cdk18, Psmb9, Dtymk, Pygb, Slc25a5, Gna15, Napb, Gnal, Pabpc1, Lsm4, Wdr89, Rps9, Seh1l, Cyb5b, Serf2, Thnsl2, Tmf1, Blmh, Trmt44, Ykt6,
Exoc6, Ngly1, Pex11a, Sgk2, Rpia, Gramd1a, Sfxn5, Adipor2, Qpct, Eef1b2, Oxa1l, Tvp23a, Ubc, Tpi1, Yif1a, Hspa4l, Pias4, Htatsf1, Rmnd1, Spout1, Rpusd2, Tcp11x2, Lsm3, Aass, Ppp2r1b,
Ctns, Alpi, Tsr3, Usp46, Isca1, Rpl11, Sdhaf2, Idh3b, Drap1, Pbdc1, Rars2, Ciapin1, Hagh, Atp6v1d, Ass1, Bcap31, Ncapg, Ears2, Pgm5, Ncaph, Bud13, Exo1, Mcm7, Rpl37a, Gapdhrt2,
Dohh, Ctps2, Reep6, Nifk, Rpl9, Sorl1, Xpnpep1, Slc25a29, Fbl, Mdh2, Prps1l1, Emg1, Plk1, Eloc, Gorasp2, Slc15a4, Pum2, Slc38a11, Gpx7, Plaa, Hmces, Pip4k2c, Rpl4, Clint1, Myl1,
Dbnl, Guk1, Pigc, Pfkfb3, Ppp1r7, Ncbp2, Hsp90aa1, Sds, Wars2, Prkag1, Hdlbp, Ap2s1, Trappc4, Gtf2a2, Pif1, Slc25a20, Gtf2e2, Chmp4c, Asl, Psmd13, Nfyb, Chmp3, Pus1, Hspa8, Usp7,
Derl1, Ube2v2, Fap, Yif1b, Rps28, Prpf3, Cps1, Cnih1, Fkbp1a, Psph, Psmd7, Calr, Ranbp3, Uqcr10, Ccnb2, Pip5k1a, Tubgcp3, Pabpc5, Stx7, Rpl14, Hk1, Usp22, Galt, Elp2, Adhfe1,
Hells, Tstd1, Adsl, Tada2b, Cdk5, Rab5b, Sf3a3, Nif3l1, Ppan, Arpc5l, Slc25a3, Cdc14b, Fignl2, Rprd1b, Pycr2, Tbcb, Psmb4, Snap91, Sec24a, Amt, Utp15, Hpcal1, Taf9b, Shq1, Prmt1,
Pgm2, Enpp5, Cct8, Rragb, Rps10, Akr1b7, Treh, Ighmbp2, Tgfbrap1, Lyrm4, Mccc1, Rps21, Cdc123, Hspa1a, Qpctl, Bub1b, Acsl5, Dhx15, Rrn3, Cox6a2, Lpgat1, Mon1b, Naa15, Tmem87b, Cdk7,
Ncapd2, Eef1g, Pbp2, Ppip5k1, Pnpla6, Enoph1, Hsp90ab1, Pex10, Smpdl3b, Ddx31, Prkab1, Snx2, Atg3, Copz2, Pgghg, Gpaa1, Ranbp6, Atr, Prkag3, Exosc5, Rps14, Atxn10, Atp7b, Rad18, Napa,
Rcc1, Slc7a13, Eid3, Hsd17b3, Nipbl, Gnao1, Coa4, Arl1, Tsg101, Smarca5, Rbbp7, Ldhd, Nop58, Nars2, Cnot3, Dpp4, Chpt1, Atp13a3, Tubg2, Sacm1l, Rpl17, Ercc8, Usp5, Myl4, Bcat2,
Wipi1, Mrpl34, Crls1, Rpl24, Mthfs, Ipo5, Mcm2, Ugp2, Nubp1, Flad1, Ldah, Rps24, Chac2, Metap1, Gar1, Rpl39l, Immp1l, Tmem115, Stx12, Myl6b, Stt3a, Chd2, Timm8b, Brd4, Ap1m2,
Naxd, Ngdn, Prdx2, Mcm4, Tmed9, Minpp1, Tm9sf2, Ube2m, Pomp, Vps4a, Wdr12, Atad2b, Abcc3, Mapre2, H2ac21, Uprt, Mecr, Mrpl4, Rsl24d1, Eif4a3l1, Odc1, Mtg1, Ddx3x, Yme1l1, Folh1,
Ppif, Canx, Me1, Plk2, Slc66a1, Vbp1, Rpl32, Dr1, Ypel3, Sod1, Rpl15, Pgap1, Rpl22, Stt3b, Ubr2, Abhd4, Ctdspl, Pak2, Cog3, Fggy, Prps2, Trappc2b, Cox17, Ap3b1, Cdyl,
Hspd1, Hspa9, Ipo4, Abcd1, Prdx6, Slc36a1, Bdp1, Stx16, Rpl29, Taf5l, Tbc1d20, Gtf3c5, Slc35f5, Abhd5, Fhit, Lipt2, Cdc5lrt1, Ddx17, Ipo8, Gnl3, Txnl4a, Kifc5b, Rpl18, Mnat1, Sphk1,
Taf5, Tia1, Ppp3ca, Gtf2h2, Polr2j, Abcb10, Galm, Nadk, Ttc39c, Pex11b, Psmd2, Actr5, Mapre1, Sqle, Yjefn3, Snrpd1, Prdx1, Actr3b, Gabarap, Tdp1, Rpl13, Hscb, Eif5, Ttc39a, Tcp11l1,
Rad54b, Tmem184c, Dscc1, Polh, Rpl27a, Mthfr, Trappc3l, Pex5l, Msh2, Triap1, Sc5d, Ddx51, Arf6, Rpn1, Impa2, Wdr26, Dstn, Slc8b1, Eef1a2, Itpa, Nutf2, Gmfb, Kdm5b, Ppp3cb, Tubb4b,
Ttc4, Wdr36, Tm9sf4, Zc3h15, Ggt5, Pabpc4l, Tmbim1, Sdhaf3, Dnajb1, Pnpla7, Rbsn, Tgs1, Idh1, Pm20d1, Gtf2h3, Pus7, Usp14, Snx12, Lsm6, Gramd1c, Plpbp, Cth, Ubxn7, Mtrf1, Snx25,
Ing4, Gmip, Ncs1, Ermp1, Surf1, Trmt10b, Rps15a, Ruvbl1, Prodh2, Pik3c3, Uba2, Alpl, Slc25a34, Kdelr1, Slc25a39, Pudp, Nprl2, Mdp1, Smarcd2, Cpsf4, Chka, Me2, Gna14, Mettl14, Kdelr2,
Tubb6, Tagln2, Imp3, Slc16a12, Naalad2, Man2c1, Aqp3, Coq2, Slc7a6, Rab5a, Rpl35rt, Cux1, Xylb, Rabgap1, Chek2, Rplp0, Cfdp1, Adck1, Slc16a11, Smc1b, Nek2, Acer3, Ppip5k2, Dus1l, Vps45,
Gtpbp4, Gna13, Cfl2, Grpel1, Uap1, Usp13, Wdr3, Prkaca, Hemk1, Prodh, Tbc1d17, Atad2, Cdc14a, Dcaf13, Rpl26, Polr3k, Pex12, Nvl, Slc13a5, Pum3, Chmp6, Tmbim4, Arg2, Prelid3a, Usp12,
Mettl3, Rpl36al, Parl, Utp23, Cycs, Tkfc, Arl2, Cyc1, Stam, Lclat1, H2az1, Ing3, Copb2, Tubb4a, Slu7, Rrp9, Tuba1a, Atp6v1g1, Rad51, Pabpc4, Cwf19l1, Exoc1, Ube2c, Cnn2, Ppp2r1a,
Gnl3l, Prkaa1, Gys2, Slc16a13, Eef1d, Klhdc4, Vapa, Kif11, Pex5, Hmbs, Psmb2, Synj1, Atox1, Ddx52, Myl6, Pola2, Azin1, Eef1akmt2, Uba52, Tmco4, Prkce, Grwd1, Micos10, Eif3i, Nolc1,
Sdad1, Romo1, Bub3, Enpp6, Myl3, Wdr45b, Ube2h, Ddx47, Tmed4, Ola1, Magt1, Cry2, Map2k1, Tvp23b, Stimate, Zdhhc17, Ctdp1, Gfer, Wdr46, Snrpd3, Tbca, Pdcd5, Entpd4, Sfxn3, H2az2,
Rpl23, Pms2, Slc7a8, Rfc5, Hip1r, Msrb3, Sec13, Pcyt1b, Grhpr, Nom1, Hpcal4, Aldh1b1, Ptrh2, Dus4l, Mpv17, Slc2a1, Pgrmc2, Wdr44, Clgn, Zdhhc13, Dcakd, Nxf3, Rcl1, Fa2h, Gpd2,
Sf3b3, Naaladl1, Mon1a, Rbmx2, Evi5l, Taf7, Prkag2, Sh3yl1, Slc39a7, Avl9, Wipi2, Gramd1b, Pgm1, Slc25a10, Aldh4a1, Cyb5r2, Cnih2, Sars2, Umps, Fdxr, Prkab2, Eif6, Trmt10a, Mrps16, Tubb2b,
Idnk, Mrpl11, Thumpd1, Tuba4a, Rpl36a, Psmc6, Adipor1, Idh3g, Mettl1, Iah1, Ercc5, Dbr1, Tubg1, Pigk, Med7, Snrpf, Coq8a, Aldh5a1, Ak2, Rps7, Eno3, Nxf7, Abcc2, Vamp4, Lipt1,
Ndc80, Nme3, Abcc6, Rbbp5, Dgat1, Vsnl1, Tcea2, Gbe1, Sdsl, Isca2, Acsf3, Slc16a6, Top3a, Atp6v1b2, Ctr9, Ubb, Ppp2cb, Entpd7, Nudt12, Vdac3, Pla2g4c, Taco1, Phgdh, Afg3l2, Yju2,
Dhrs3, Afg1l, Ndor1, Cnot9, Pop4, Eif2b5, Tufm, Cmss1, Slc7a10, Pcyt1a, Slc25a40, Mat1a, Slc30a1, Rpl5, Rpl39, Pggt1b, Alg8, Dbi, Hikeshi, Mpc2, Haghl, Ing5, Adck2, Mrps14, Csl,
Tubb2a, Btaf1, Polr3b, Mto1, Pfkfb4, Aldh2, Coq7, Acsl1, Pgm3, Gtf2f2, Uba7, Tcea1, Hmox1, Tubgcp2, Wdr1, Ppp4r3a, Slc25a16, Slc25a26, Pdss1, Iscu, Lsm2, Arv1, Coq9, Ywhae, Ampd2,
Ap2a1, Cers2, Uqcrb, Hspa2, Taf9, Gosr1, Kti12, Gck, Rraga, Agpat3, Prelid3b, Pdpk1, Rps25, Aldh1a2, Arhgdib, Cdc45, Actr2, Rexo2, Ap1m1, Snrpa, Gda, Bcat1, Mrps12, Rwdd1, Snx3,
Cbs, Gykl1, Oat, Prps1, Azin2, Pgls, Atp23, Impdh1, Dcaf7, Mrm2, Rab1a, Vamp7, Eno1b, Synj2, Apex2, Fignl1, Sirt1, Trappc3, Slc16a10, Ogdhl, Phb2, Slc7a9, Camkk2, Dnaja1, Pepd,
Slc25a35, Nags, Uros, Dolpp1, Cyb5r3, Uba1, Prkacb, Mtrf1l, Rfc2, Arpc5, Xpnpep2, Rpl7, Ppp3r2, Rnf14, Ggt1, Atpaf1, Lcmt2, Ddx27, Gmfg, Shmt2, Glrx2, Aldh1a3, Lars2, Pycr1, Atp13a2,
Gna11, Ppp3r1, Nsmce4a, Tsen2, Agxt, Aldh1a7, Utp14a, Rpsa, Ube2r2, Gsk3a, Tusc3, Hipk2, Abat, Slc25a21, Sec24b, Cdk12, Hlcs, Gga2, Sfxn4, Rpl7l1, Mlh1, Pdcd6ip, Acp1, Rrm1, Arpc1a,
Rpl30, Pus3, Chkb, Gabarapl1, Ltn1, Scfd1, Cdk2, Alg14, Upf1, Acbd7, Plpp5, Rras2, Agl, Ist1, Rack1, Taldo1, Rida, Eno2, Nme1, Ube2d1, Exosc4, Tada2a, Otc, Pigz, Slc7a5,
Dkc1, Atp6v1b1, Zmat2, Tuba1c, Pygl, Gtpbp8, Taf2, Cdyl2, Prpf8, Rpl23a, Coq5, Heatr1, Gnaq, Timm10, Ufd1, Slc9a6, Slc2a3, Nol6, Hspa4, Morf4l1, Gcsh, Rfc1, Pola1, Eif3c, Shmt1,
Kdelr3, Wdr48, Sec14l5, Mms19, Map2k2, Cct5, Nme4, Rpl35a, Fign, Edf1, Taf10, Ddx18, Impa1, Ap2a2, Uap1l1, Rpl36, Rps26, Rprd1a, Gale, Slc7a7, Hipk3, Sec61a1, Srxn1

Study: GSE18644
